# SARS-BatSRBD_96Hour_23935999_GSE47960

Organism: Homo sapiens
Source: Harmonizome dataset GEO Signatures of Differentially Expressed Genes for Viral Infections
Set type: virus perturbation
Association: gene-virus associations by differential expression of gene following viral infection
Measurement: gene expression by microarray

Increased expression (300):
IFITM1, PLEKHA7, GSE1, ZC3H12A, PSME2, GYS1, TOR1B, HPS4, FA2H, WDR4, MX1, PUSL1, GTF2IRD1, UBE2Z, IFIT5, PARP12, RTL6, TRIM14, CXCL11, IFI44, EIF2AK2, IFITM3, TRMT44, PCSK9, ARX,
CSNK1G2, DNAAF9, COQ8A, IRF2, STAT1, APOBEC3G, TTC7B, PRKAR1B, TRIM41, KDM6B, IFIT3, MEPCE, ZNF764, SPRYD4, DDX60L, CHD8, DDX60, WBP11, TRIM44, LMTK3, SLC45A4, RREB1, PPP1R35, DDX54, GTPBP2,
ARHGEF17, DHX58, SLC51A, UBE2L6, NUP62, DVL1, ARID1A, USP41P, PARP14, ZC3HAV1, TAP1, LCE5A, LOC399491, APOBEC3D, ANKRD23, HCP5, MSL1, MOV10, SHISA5, ABCF3, XAF1, DTX3L, STAT5A, VPS37C, ZBED4,
CLEC16A, PPP1R26, SPTBN5, APBB1, UBE2M, SLC25A28, TOB2, MUC5B, SAMD9, HERC6, IFIT1, HLA-DMB, PABIR3, TBX1, ETV7, ACE2, IFI35, CCDC87, TNFSF13B, RUNDC1, HLA-E, TCEANC, CDPF1, SERPINB1, METAP1D,
IL4R, B2M, EYA2, IFI6, PNPT1, SRRM2, OAS2, NSUN5, HSH2D, HLA-H, GTF2I, PEX14, PHACTR4, FGFBP1, AKAP8, ARHGEF37, PHF11, TMEM92, BATF2, MARVELD2, PACS2, SH2B1, CHKB, RNF19B, TRIB2,
METTL13, CDC42EP2, NCOA7, RIGI, ATP2A3, OAS1, ATG4B, MYO18A, TRANK1, ZNF707, UBQLNL, TDRD7, IRF9, NTN1, RPS6KA2, CLN3, HSPA4, SLC15A3, MRPL16, ASPG, KRT19, POP7, THOP1, IFIH1, DCLRE1C,
IFI44L, UBE2V1, SMAP2, NISCH, MX2, TRIM22, SAMD9L, ISG20, DENND2B, PLSCR1, DUOX1, ARHGAP27, SP110, ZBTB4, ISG15, KDM2A, PRKD2, ZBTB3, ADAR, GCN1, PARP9, ARFGEF3, FBXO41, FKBP9, TRMT2A,
NMT1, NEK9, LOC100653247, PDPK1, SLC6A6, PSMA6, OAS3, TRMT1, A4GALT, BTC, USP18, BRD2, USP30-AS1, COL9A2, PRR15, HLA-DPB1, DLGAP4, RTP4, AGPAT3, PAOX, NAGA, SP2, E2F4, USP42, SLC12A7,
PML, CFB, BAIAP2, ADRB2, CSF3, HNRNPUL2, EMP1, CAMKK2, APOL1, HLA-G, STIM1, ZC3H4, THTPA, TTC9, CYP2S1, ABHD3, CSNK1D, TSEN34, ATAD3A, PLEKHA4, MLKL, VNN3P, EBI3, GNA11, IFIT2,
ZNF384, CALR, MKNK1, GEMIN4, MYO9B, AMBRA1, IFITM4P, SHFL, INO80E, PARP6, OSR2, RELA, CXCL2, ATXN7L3, CGN, BTN2A2, MUC1, PHLPP2, PSMB9, PATL1, CXorf38, INAVA, HDAC7, WIPI2, RMC1,
WIZ, FANCA, CCNK, H3C8, ANKFY1, CC2D1B, CXCL1, JAG2, GTPBP1, EXOC7, STAT2, SIRT6, CELF1, ULK3, LEMD2, ASXL2, MRPL53, NRG2, IFITM2, AGRN, SLC16A5, PER2, TMEM140, C1orf56, GPT2,
SF3A1, FHIP2B, NCOA6, AKIRIN2, DLG5, YJU2B, GBP4, SUGP2, ASAP2, PGAP1, HLA-DQA1, TRPV1, ASH1L-AS1, SART3, SCARB2, CASP1, ZNF404, CSAG2, AVIL, INTS3, DENND1A, CHSY1, DSN1, GSTT2, RCN1

Decreased expression (300):
SLC44A3, NUCKS1, PPP2R5E, HNRNPK, GNPDA2, ZNF512, RPA2, SELENOP, RPS27, PRPF18, WDR75, PAIP1, RPL26, SPOPL, ADH5, TWF1, DCPH1, MED17, PPP2R3A, RP9, DDX18, TMED5, SMARCE1, ZBTB10, ARL1,
FASTKD5, EEF1A1, COPS3, KRCC1, PPP2R5C, AIMP1, CCDC34, SDHD, COG5, IBTK, TRAPPC4, UBL3, XRCC5, MOCS2, RAD50, GOLGA5, SMAD2, CDC23, MINDY3, NT5DC1, SERINC3, TRIP12, LIPT1, EIF4E, DERA,
RPL34, BCAS2, RBM12, UTP20, SEH1L, MSANTD4, MMS19, ZNF830, PDCD10, TAF9B, GORAB, MICU1, COPA, PDCL, LOC257396, BUB3, CCDC25, RBPJ, RPLP1, CRYZ, SMARCA1, TFDP2, FPGT, GNG10, PEX19,
GID8, NUP133, CNTLN, REEP5, RBM4B, NUDT21, H3C1, FAM120B, OBI1, NINL, STRAP, TCEAL4, ADSS2, POLG2, TRAPPC11, RPRD1A, CEP120, RAB10, MRRF, RAB2A, EIF1AX, MFF, UTP18, SRP9, TMEM39A,
COPS4, RAB11A, POLR2B, EIF3E, LOC100129406, RAD1, BRWD1, CLK4, RRP15, EID1, GRSF1, PSMC6, NMRK1, CCDC43, ZNG1B, NDUFS1, ANKRD13C, AP1G1, TRIP4, DOCK7, RPS8, UBA2, CNOT7, CTNNAL1, ANKRA2,
PSMC1, VDAC1, PPP1R2, KIAA1191, RNF7, TMEM183A, PPM1D, DET1, ZNF547, NAPG, TMEM230, RPS15A, RPL36A, ATG5, LOC389831, PSMA3-AS1, GBE1, TM2D3, CYREN, TDP2, TBC1D23, PRDX6, SLC25A16, EPHX2, ALG5,
ACADSB, ZNF397, SEC23IP, ASB3, HACL1, KLHDC1, NNT, MMADHC, VPS26A, C11orf58, PIAS2, GLCE, ZNF24, NIPSNAP2, OPA1, HADHB, TADA1, RAD17, GALNT7, PREPL, FASTKD2, RPL12, NUP88, PPP1R8, ERCC4,
TSEN15, CRNKL1, HNRNPA1L2, CSDE1, RPS27A, PELI1, KTN1, ATR, ALKBH8, COMMD10, GNL2, NDUFB4, KCMF1, EIF3H, WSB2, PGM3, PIGK, AKR7A2, PIGB, BRD8, MFAP1, DHX9, COG6, LOC730102, NRDC,
TMTC3, TOP2B, SDCBP, HDLBP, ZNF630, GCSH, FAAH2, ZNF143, CLP1, FRG1, RABGGTB, NUDCD1, YWHAZ, SLC49A4, SUB1, VEZT, TMEM208, TNPO1, UBC, GLUL, GALNT1, NDUFA8, MKLN1, FNTA, PUS3,
RANBP6, IMMP2L, OSBPL9, THAP1, GTF2H1, PPM1A, TIMM50, GFM1, XPO4, B3GLCT, EIF3K, PICALM, CNOT2, SEMA3C, RPS20, RO60, H3-3A, FBXO28, MRPL35, CREBL2, ARL6IP1, EYA4, MTMR6, IGIP, FEZ2,
ATG4A, RNF113A, SLC30A7, NFU1, PIK3R4, UBB, PRPF40A, AASDHPPT, RAP2A, RDX, SLPI, YIPF6, PPP1R9A, BNIP3L, LIMA1, LOC100506100, LOC644656, DPY19L3, SPAST, LAMTOR3, IDE, ABCA5, MACIR, CKAP5, TDRD3,
RPL14, DONSON, BOD1, RPL19, ARHGEF38, CCPG1, NUP107, DDX6, CDC123, CLASP2, C1D, FBXO30, RPS3A, CCNG1, DAZAP2, USP48, VBP1, ZNF436-AS1, COX16, SLC30A9, NDUFAF7, PDCD2, BCAP31, SNAP23, HAUS6

Study: GSE47960
Link: http://www.ncbi.nlm.nih.gov/geo/query/acc.cgi?acc=GSE47960
